# CPC006 MCF7 24H-b675700.cdx-0.04

Organism: Homo sapiens
Source: Enrichr library LINCS L1000 Chem Pert
Set type: genes differentially expressed after treatment with a drug or compound
Resource: https://clue.io/

Up-regulated or higher (220):
CRY2 FBXO24 AMZ2 EP300 NREP ATG9A DUX1 ACLY ASB4 MPIG6B ARF4 CDC42EP4 SMNDC1 RPA2 ABAT GMPPA HRC CYLD PRR5 ADAM17 ERGIC3 CREB3L1 REEP5 AKR1B1 UBQLN2
ESR1 SMC1A KRT4 PTK2B HSPH1 PNMA2 PKP3 HSD17B11 NUP62 C11ORF48 CENPI CAPN11 CCL25 HSP90B1 GAPDH HSPA13 BTN3A3 MPC2 CRABP1 H2BC8 ATP2C1 AOX1 CHD1L CACNA1G ITGA6
ELAC2 APEH DCTD AK2 HNRNPH2 CTBP1 RBMX KCNF1 ITGA5 COMMD8 SYNGR3 PLCE1 KLHL21 ADD1 RFC2 CLN3 HDC LYRM1 MELK AQP1 HFE GCFC2 UBE2C ZNF586 DDX28
CACNG4 COL4A3 ITGB1 EPHA3 CHRNA9 ADH5 APOBR HEMK1 CCR3 DICER1 TMEM59L DNAJB4 AIF1 CRELD2 KCNN1 TBC1D1 DDB1 CHPF2 ETV2 DNAI2 HNF4G CREBL2 SPEN DPM2 FAM149B1
ADCYAP1 HMX1 TMEM258 KCNK7 CTRB2 DTL LAP3 SNHG20 LOXL1 AQP7 ASMTL CARMIL1 RITA1 CPD CSPG5 APBB2 ASRGL1 RABL6 MBNL1 AGO2 ALDOB CACNG5 CLN8 COBL ABCA1
FOXRED2 JPT2 STIMATE AMT FOXC2 SPACA9 NPM1 EIF6 GRID2 F11R NUSAP1 ACTG1 CDC40 CD244 HLF BAHCC1 CD99 CEP76 ARHGEF3 ERLIN1 ANKRD12 CNPY2 CD81 CDH15 SH3BP5
CALM1 SLC25A13 GPC1 FAS TATDN2 BSPRY AASS AP1M2 CCR9 FAM50A CFH EFNB2 ENDOU CPSF6 HTR3A ATP8B3 SLC27A3 APOE KXD1 HERC6 ASIC2 IL13RA1 PMM2 CCL19 CAPG
RBMS1 FUT1 CHMP1B ARID4B GABRB3 HNRNPAB IFT20 CPT1A RADX CDHR1 EDEM3 IL21R DDT DLGAP2 CD44 AGGF1 CDR2L OTULINL BNC2 PAX4 FOXF1 HTR2C NPRL2 ACACA TM2D3
CCDC106 IGHM FZD3 VWA7 ABHD2 ANKRD17 AGL CAPZA2 ABCC5 ANXA2P1 BMP6 PPARG HOMER2 TCP10L MVB12B CCNG2 ARPC2 ATRAID ADAM28 CNTN1

Down-regulated or lower (334):
ABCC6, ABCD1, ABHD11, ABHD2, ABHD5, ACKR4, ACO2, ACOT13, ACOX1, ACTB, ACTR5, ADAM22, ADAM5, ADCY1, ADGRA2, ADGRB3, ADH5, ADO, AFF1, AGXT, AHCYL2, AICDA, AKTIP, ALAD, ALDH6A1,
ALDOC, ALPG, AMBRA1, AMD1, AMELY, AMH, ANKHD1, ANKLE2, ANKRD13C-DT, ANKRD2, ANKRD27, ANKRD36BP2, ANXA2, ANXA2P3, AP1M2, AP3B1, AP4S1, APAF1, APBB2, APOE, APPBP2, APRT, ARAP3, ARHGAP33, ARHGAP35,
ARHGDIB, ARHGEF10, ARHGEF12, ARHGEF40, ARIH2, ARL1, ARL6IP4, ARMC8, ARSB, ASB1, ASB8, ASMT, ASS1, ASTN1, ATF4, ATP2A3, ATP5MG, ATP5MJ, ATP6V0A1, ATP6V0A2, ATP6V1D, ATP8B4, ATP9A, AZGP1, BABAM2,
BAD, BAZ2A, BCAR3, BCAT1, BCL6, BCL7C, BTN3A1, C2CD2, CACNA1I, CACNB2, CACNG1, CACNG2, CADM4, CALD1, CAP2, CAPN9, CAPRIN1, CASK, CASP10, CCDC33, CCND2, CD164, CD3G, CD4, CD47,
CD6, CD7, CD80, CD84, CD86, CDC123, CDC14A, CDC14B, CDC16, CDC42EP3, CDH18, CDHR5, CDK16, CDK2, CDKL3, CDKL5, CDS2, CEACAM7, CELA2B, CENPA, CEP104, CES3, CHI3L1, CHIC2, CHKA,
CLCA1, CLCNKB, CLDN9, CLEC5A, CLPP, CLSTN3, CMA1, CMPK1, CNIH1, CNOT3, CNOT4, CNTLN, CNTNAP1, COA1, COCH, COL4A3, COL4A6, COL5A1, COLQ, COPB2, COX11, COX7A2, COX7B, CPNE3, CPSF7,
CR2, CRYAB, CRYBB1, CSGALNACT2, CTNS, CTRL, CXCL2, CYP1A1, CYP2D6, CYP3A43, CYP51A1, DAXX, DBN1, DBP, DCAKD, DDOST, DDX27, DEFB1, DEGS1, DENND3, DHRS2, DICER1, DIMT1, DLAT, DLK2,
DNAJA2, DNAJC4, DNAJC9, DOK4, DOT1L, DPT, DSP, DUSP3, EBP, EIF4G1, EIF5A, ELAVL1, ELK4, ELMO1, EPB41L4B, ERBB2, ERG28, EVX1, FAM120A, FASTKD5, FBRS, FBXO11, FBXW4P1, FCER2, FERMT2,
FGF18, FGFR1, FGFR2, FLAD1, FLJ11292, FN1, FOLH1, FRAT1, FRAT2, FUBP1, FUT2, FXYD3, GABBR1, GABPA, GABPB1, GABRA5, GABRG2, GAS7, GFI1B, GJB3, GK, GLRA2, GLRX3, GML, GNAI3,
GNAS, GNB3, GNG11, GNPAT, GOLGB1, GORASP2, GPATCH3, GPD2, GPLD1, GPM6A, GPR107, GPR161, GPR25, GPX7, GRB10, GRIN1, GRK3, GTF2A1, GUCA2B, GUCY1A2, GZMH, H1-10, H2AC4, H2AC6, H2AC8,
H2AZ2, H2BC4, H2BC5, HARS2, HBB, HGF, HMMR, HNRNPC, HNRNPL, HPCA, HPCAL4, HROB, HYOU1, IFT81, IKBKB, IKBKE, IL1A, IL1B, INKA2, ITGA7, ITIH3, JMJD6, KAT8, KBTBD11, KCNK5,
KIF14, KIFBP, KYAT3, LAGE3, LAMP1, LRRC41, LSR, MBTPS1, MGRN1, MNAT1, MSH6, MYL9, NENF, NET1, NIBAN1, NOTCH1, NR4A3, NVL, ODAD2, ODR4, OPTN, OXCT1, P4HA2, PAK4, PIP4K2B,
PMS2P1, PPP1R13B, PRMT8, PRUNE1, PSME2, PSMG1, PTGER4, PTK2, PTPN21, PTPRC, RAB27A, RETREG2, RPN1, RRP12, SACK1E, SATB1, SHB, SLC2A9, ST3GAL5, STAT5B, TAOK2, TCFL5, TGFBR2, TIMM17B, TJP1,
TLE1, TOR1A, TRAPPC6A, TRMT5, WASF3, WBP1L, WIPF2, ZC2HC1C, ZNF862
